Organism: Homo sapiens
Source: Enrichr library LINCS L1000 Chem Pert Consensus Sigs
Set type: genes differentially expressed after treatment with a drug or compound
Resource: https://maayanlab.cloud/sigcom-lincs/#/Download

Up-regulated or higher (246):
ABAT, ACTN1, ACTN4, ADM, AGAP1, AGRN, ALDH4A1, AMPD2, ANP32E, ANPEP, ARHGAP17, ATP6V0E2, AZGP1, BBX, BCAM, BCL2A1, BCR, CA12, CA2, CCDC86, CCL4, CCL8, CCNB2, CCND1, CCT5,
CD19, CD22, CD69, CD74, CDC20, CDC45, CDKN2A, CENPF, CFB, CHI3L2, CHST2, CLU, CLUH, CMTR1, COL3A1, CPB1, CREB1, CRYAB, CSF2RB, CXCL13, CXCL3, DAPK1, DBN1, DCT, DDR2,
DENND4B, DGCR2, DLGAP5, DLK1, DNAJA3, DSP, DUSP7, EFNB2, EIF1AY, EIF1B, ENG, ENO2, ENPP1, ENPP2, ESM1, ESR1, F13A1, FAP, FBN2, FCGRT, FRZB, FST, GALNT1, GAS1, GATA3,
GBP1, GIMAP6, GLS, GPER1, GRIA2, GRWD1, GSTA4, GUCY1A1, GZMK, HAT1, HEATR1, HLA-DPA1, HLA-DPB1, HLA-DRA, HLA-DRB1, HMG20B, HNMT, HOXB2, HOXB6, HSPG2, IARS2, IFIT1, IL17RB, IL2RB, IQGAP2,
ITGA2B, ITGAM, JMJD6, JUP, KCNE4, KDM5D, KLHDC3, KLHL21, KLK5, KRT14, KRT23, LGALS2, LGR5, LRIG1, LRPPRC, LTF, MAMLD1, MAZ, MCM6, MCOLN1, MEIS2, MFAP5, MFHAS1, MIA, MINDY1,
MMP1, MMP14, MMP9, MTA1, MYLK, NAA15, NAT10, NCF4, NCKAP1, NDUFA5, NFAT5, NISCH, NNT, NOL11, NOTCH1, NPY, NPY1R, NRCAM, NT5E, OBSL1, OLFML2B, PAPOLA, PCLAF, PCOLCE, PDE4DIP,
PDLIM7, PDZK1, PDZRN3, PEG3, PFKL, PFN2, PGAM1, PGF, PI3, PI4KA, PIK3R1, PIM1, PLCB3, PLCXD1, POLR2L, POSTN, PPP1R13B, PPP1R1A, PRKCB, PRUNE2, PSIP1, PTGER2, PTGER3, PTP4A3, PTX3,
PYCARD, RAMP1, RASGRP1, RESF1, RGL1, RGS5, RNASE1, RNF19B, ROCK2, RPS4Y1, RSAD2, SAMSN1, SCG2, SCG5, SCUBE2, SELENOP, SEMA4C, SERPINB2, SH3BGRL, SIAH2, SLC25A1, SLC26A2, SLC29A1, SLC39A14, SLC39A6,
SLC4A2, SLC6A8, SLC7A8, SMTN, SNAI2, SOD2, SRRM2, ST6GAL1, STAB1, STC2, TAX1BP3, TCL1A, TENT4A, TGFB1, TGFB1I1, THY1, TIMM9, TIMP3, TLK2, TMEM106C, TMEM158, TNFAIP6, TNPO2, TPM4, TSPAN4,
TTLL12, TWIST1, TYMS, TYR, UBR2, UGT2A3, VCAM1, VEGFA, VPREB3, VTCN1, VWA1, WASL, WDR7, XAF1, XCL1, ZCCHC14, ZNF512B, ZNF91, ZSWIM8, ZWINT, ZZEF1

Down-regulated or lower (245):
ADAT1, ADGRE5, ADGRG6, ADRB2, AGR2, AKR1A1, ALCAM, ALDH2, ALDH3A1, ALDH5A1, ANOS1, ANXA1, ANXA2, ANXA3, AP3S1, AREG, ARMCX3, ASNS, ASS1, ATF3, ATP1A2, ATP6V1G1, AXL, AZIN1, BDNF,
BMP7, BRINP3, C4BPA, CADM1, CARMIL1, CCDC91, CCN1, CD55, CDKN1A, CEACAM5, CEACAM6, CEMIP, CES1, CFAP20, CFD, CFH, CLDN1, CLDN10, CMPK1, CORO1C, COX4I1, CPA3, CSGALNACT1, CSTA, CXADR,
CXCL8, CYCS, CYP4B1, DACH1, DAZAP2, DCLRE1C, DDIT4, DDX21, DEPTOR, DHTKD1, DKK1, DPYSL3, DUOX2, DUSP1, DUSP10, EAPP, EDN3, EEF1D, ELF3, EMP2, EPB41L4B, EPCAM, EPHB2, ERAP2, EXPH5,
EZR, F2RL1, FBP1, FBXO11, FCGBP, FCN3, FDX1, FERMT1, FEZ1, FGG, FHL1, FKBP5, FMO2, FOSB, FXYD5, FZD6, GATM, GDF15, GGH, GLA, GNAS, GNPTAB, GOLT1B, GPATCH8, GPM6A,
GPR87, GPRC5A, GPX2, GRHPR, GSPT2, HEBP2, HEXB, HGF, HOMER1, HOPX, HSD17B4, HSPA6, HTATIP2, HYOU1, ID1, ID3, ID4, IFNGR1, IFT20, IKBKE, IL18, ITGAE, JPT1, KCNJ16, KCTD12,
KIF18A, KLF4, KLF6, KRT13, KRT18, KRT19, KRT8, KYNU, LAMA2, LAMP3, LGALS1, LIMCH1, LRP4, LTA4H, MAGEA11, MAP1LC3B, MAP2K6, MARCO, MGLL, MID1, MSLN, MUC4, NANS, NDNF, NEBL,
NFATC3, NFE2L3, NFIB, NKX2-1, NMRK1, NMU, NPTX2, NR3C1, NTRK2, NUP85, OLFM1, OLFM4, OLR1, P3H2, PAPSS2, PAQR3, PCDH9, PHACTR4, PHYH, PIGA, PLA2G2A, PLAC8, PLEK2, PLEKHA5, PLPP2,
PMAIP1, POLE3, PPM1H, PRPF4, PSCA, PSMD5, PTCH1, PTGER4, RAB11FIP1, RAB25, RAB32, RGCC, RPP38, S100A10, S100A11, S100A2, S100A8, S100P, SCGB1A1, SCNN1A, SEL1L3, SEMA3A, SEPHS1, SERPINB5, SERPINB9,
SET, SFTPA2, SFTPC, SIK1, SLC12A2, SLC25A46, SLC34A2, SLC38A1, SLC39A8, SLC6A14, SLC7A11, SMAP1, SORD, SORL1, SPINK1, SPRR3, SRGN, TACSTD2, TAF7, TAGLN2, TBL1XR1, TCIM, TESC, TFRC, TG,
TGFB2, TGFBI, TMC5, TMEM243, TMEM50B, TRAM1, TRAPPC2, TRPA1, TSC22D1, UBE2E3, UCHL1, UCP2, VAMP8, VEGFD, WIF1, XPOT, YWHAZ, ZBTB18, ZC2HC1A, ZFPM2

Gene set: Allantoin
